Organism: Homo sapiens
Source: Enrichr library LINCS L1000 Chem Pert
Set type: genes differentially expressed after treatment with a drug or compound
Resource: https://clue.io/

Up-regulated or higher (64):
- ADH5 (alcohol dehydrogenase 5 (class III), chi polypeptide)
- AK2 (adenylate kinase 2)
- AKAP13 (A-kinase anchoring protein 13)
- AKR1C3 (aldo-keto reductase family 1 member C3)
- APOBEC3G (apolipoprotein B mRNA editing enzyme catalytic subunit 3G)
- ARG2 (arginase 2)
- ARID4B (AT-rich interaction domain 4B)
- ASB4 (ankyrin repeat and SOCS box containing 4)
- ASRGL1 (asparaginase and isoaspartyl peptidase 1)
- ATF1 (activating transcription factor 1)
- BRD3OS (BRD3 opposite strand)
- BTF3P11 (basic transcription factor 3 pseudogene 11)
- C2CD5 (C2 calcium dependent domain containing 5)
- CAPN6 (calpain 6)
- CCND1 (cyclin D1)
- CCND2 (cyclin D2)
- CD209 (CD209 molecule)
- CDH3 (cadherin 3)
- CDHR1 (cadherin related family member 1)
- CHRNG (cholinergic receptor nicotinic gamma subunit)
- CLCNKB (chloride voltage-gated channel Kb)
- COL8A2 (collagen type VIII alpha 2 chain)
- CRYGC (crystallin gamma C)
- CTF1 (cardiotrophin 1)
- CTRB2 (chymotrypsinogen B2)
- DBH (dopamine beta-hydroxylase)
- DCAF10 (DDB1 and CUL4 associated factor 10)
- DNAH9 (dynein axonemal heavy chain 9)
- DRD2 (dopamine receptor D2)
- DUSP22 (dual specificity phosphatase 22)
- DYNC1LI2 (dynein cytoplasmic 1 light intermediate chain 2)
- DYNC2LI1 (dynein cytoplasmic 2 light intermediate chain 1)
- EI24 (EI24 autophagy associated transmembrane protein)
- ERLIN1 (ER lipid raft associated 1)
- FBXL6 (F-box and leucine rich repeat protein 6)
- FOXC2 (forkhead box C2)
- FOXRED2 (FAD dependent oxidoreductase domain containing 2)
- FUT1 (fucosyltransferase 1 (H blood group))
- GAPDH (glyceraldehyde-3-phosphate dehydrogenase)
- GLRA3 (glycine receptor alpha 3)
- GRID2 (glutamate ionotropic receptor delta type subunit 2)
- GTSE1 (G2 and S-phase expressed 1)
- HIC2 (HIC ZBTB transcriptional repressor 2)
- HNRNPH3 (heterogeneous nuclear ribonucleoprotein H3)
- IFNA2 (interferon alpha 2)
- IGF1R (insulin like growth factor 1 receptor)
- IPO7 (importin 7)
- ITPKC (inositol-trisphosphate 3-kinase C)
- JUN (Jun proto-oncogene, AP-1 transcription factor subunit)
- KAT7 (lysine acetyltransferase 7)
- KHDRBS3 (KH RNA binding domain containing, signal transduction associated 3)
- MAIP1 (matrix AAA peptidase interacting protein 1)
- PPP1R12B (protein phosphatase 1 regulatory subunit 12B)
- PRY (PTPN13 like Y-linked)
- PTK2B (protein tyrosine kinase 2 beta)
- RAD50 (RAD50 double strand break repair protein)
- RFC5 (replication factor C subunit 5)
- SNCA (synuclein alpha)
- TAF1A (TATA-box binding protein associated factor, RNA polymerase I subunit A)
- TM2D3 (TM2 domain containing 3)
- TRPM3 (transient receptor potential cation channel subfamily M member 3)
- UBE2C (ubiquitin conjugating enzyme E2 C)
- WASHC3 (WASH complex subunit 3)
- ZNF148 (zinc finger protein 148)

Down-regulated or lower (10):
- ACYP2 (acylphosphatase 2)
- AURKA (aurora kinase A)
- B4GALT7 (beta-1,4-galactosyltransferase 7)
- C14orf93 (chromosome 14 open reading frame 93)
- CCL18 (C-C motif chemokine ligand 18)
- CDC6 (cell division cycle 6)
- CIZ1 (CDKN1A interacting zinc finger protein 1)
- DHRS2 (dehydrogenase/reductase 2)
- GFAP (glial fibrillary acidic protein)
- HCG4B (HLA complex group 4B)

Gene set: CPC006 PC3 24H-uk 356618-10.0
